Organism: Homo sapiens
Source: Harmonizome dataset Tahoe Therapeutics Tahoe 100M Perturbation Atlas
Set type: drug perturbation
Association: gene-drug perturbation associations by differential expression of gene following drug perturbation
Measurement: gene expression by RNA-seq

Increased expression (100):
RPL19, AKAP12, SAMD4A, MCL1, DYNC1H1, MYH9, SMOC1, PLOD2, HIVEP2, SPTBN1, PPP1R15A, FLNB, HSP90AB1, HNRNPA1, ERRFI1, RPL3, FMNL2, PYGL, SOD2, MACF1, PITPNC1, MT2A, CMIP, FLNA, FAM107B,
RPS12, HSPA8, TPM3, PDE4D, ZSWIM6, PLEC, TRIO, BNIP3L, ATP11A, ARIH1, DOCK4, APLP2, FNDC3B, WAC, CRIM1, EPAS1, GBE1, HLA-A, BMP6, EIF1, DOCK5, MGAT5, PTPRJ, APP, UBASH3B,
EGFR, MAP4K4, GOLGB1, IGFBP3, BRD2, RPS17, HNRNPA2B1, SMAD3, FOS, HNRNPU, EXT1, ATXN1, ANKRD11, NEDD4L, LPP, HLA-E, PFKP, ELL2, TAF15, NDRG1, HDLBP, RPS27, TIMP1, AGAP1, MSN,
CTBP2, PHLDB2, RPL26, RICTOR, TLN1, EEF1G, GOLGA4, ZC3H11A, ACTN1, LOXL2, HYOU1, GALNT2, SFTPA2, DIP2C, NUMA1, PPP6R3, TMF1, KLC1, HNRNPUL2, HLA-C, LAMC2, SFPQ, PTPRM, AATF, EEF1A1

Decreased expression (100):
- GAPDH (glyceraldehyde-3-phosphate dehydrogenase)
- TXNRD1 (thioredoxin reductase 1)
- IGF2 (insulin like growth factor 2)
- ACTG1 (actin gamma 1)
- HSP90AA1 (heat shock protein 90 alpha family class A member 1)
- PABPC1 (poly(A) binding protein cytoplasmic 1)
- GRAMD1B (GRAM domain containing 1B)
- PTMA (prothymosin alpha)
- TFPI2 (tissue factor pathway inhibitor 2)
- TPM4 (tropomyosin 4)
- RTN4 (reticulon 4)
- POTEF (POTE ankyrin domain family member F)
- TMSB10 (thymosin beta 10)
- FTH1 (ferritin heavy chain 1)
- CYP1B1 (cytochrome P450 family 1 subfamily B member 1)
- NQO1 (NAD(P)H quinone dehydrogenase 1)
- EGR1 (early growth response 1)
- HDAC9 (histone deacetylase 9)
- RPS21 (ribosomal protein S21)
- AP2B1 (adaptor related protein complex 2 subunit beta 1)
- FTL (ferritin light chain)
- PFN1 (profilin 1)
- BABAM2 (BRISC and BRCA1 A complex member 2)
- IER3 (immediate early response 3)
- FGB (fibrinogen beta chain)
- MAP3K20 (mitogen-activated protein kinase kinase kinase 20)
- IGFBP4 (insulin like growth factor binding protein 4)
- OSMR (oncostatin M receptor)
- SEMA3A (semaphorin 3A)
- ROBO2 (roundabout guidance receptor 2)
- KPNB1 (karyopherin subunit beta 1)
- SRGN (serglycin)
- WDR43 (WD repeat domain 43)
- SLC7A11 (solute carrier family 7 member 11)
- TM4SF1 (transmembrane 4 L six family member 1)
- ATP5F1B (ATP synthase F1 subunit beta)
- RHOA (ras homolog family member A)
- PM20D1 (peptidase M20 domain containing 1)
- MAP1B (microtubule associated protein 1B)
- RPS29 (ribosomal protein S29)
- DEK (DEK proto-oncogene)
- YY1 (YY1 transcription factor)
- AK1 (adenylate kinase 1)
- BICC1 (BicC family RNA binding protein 1)
- NOP58 (NOP58 ribonucleoprotein)
- KHDRBS1 (KH RNA binding domain containing, signal transduction associated 1)
- RPS6 (ribosomal protein S6)
- RPS15 (ribosomal protein S15)
- SOX4 (SRY-box transcription factor 4)
- MAP1LC3B (microtubule associated protein 1 light chain 3 beta)
- NRG1 (neuregulin 1)
- CA2 (carbonic anhydrase 2)
- THSD4 (thrombospondin type 1 domain containing 4)
- NUCKS1 (nuclear casein kinase and cyclin dependent kinase substrate 1)
- ZMYND8 (zinc finger MYND-type containing 8)
- NCOA7 (nuclear receptor coactivator 7)
- GNAS (GNAS complex locus)
- TOP2A (DNA topoisomerase II alpha)
- RPL8 (ribosomal protein L8)
- PLS3 (plastin 3)
- PPIB (peptidylprolyl isomerase B)
- PTP4A1 (protein tyrosine phosphatase 4A1)
- PKM (pyruvate kinase M1/2)
- ACTR2 (actin related protein 2)
- RPL35A (ribosomal protein L35a)
- S100A10 (S100 calcium binding protein A10)
- S100A6 (S100 calcium binding protein A6)
- CAPZA1 (capping actin protein of muscle Z-line subunit alpha 1)
- PDIA3 (protein disulfide isomerase family A member 3)
- ANKRD28 (ankyrin repeat domain 28)
- CAP1 (cyclase associated actin cytoskeleton regulatory protein 1)
- PNISR (PNN interacting serine and arginine rich protein)
- LOC102724023 (glutamine amidotransferase class 1 domain containing 3B)
- RPS27A (ribosomal protein S27a)
- HSP90B1 (heat shock protein 90 beta family member 1)
- MORF4L1 (mortality factor 4 like 1)
- ZNF804A (zinc finger protein 804A)
- PSMA7 (proteasome 20S subunit alpha 7)
- RPL38 (ribosomal protein L38)
- NAMPT (nicotinamide phosphoribosyltransferase)
- TMEM123 (transmembrane protein 123)
- MIS18BP1 (MIS18 binding protein 1)
- ARPC2 (actin related protein 2/3 complex subunit 2)
- NAALADL2 (N-acetylated alpha-linked acidic dipeptidase like 2)
- HMGB1 (high mobility group box 1)
- MAP4K5 (mitogen-activated protein kinase kinase kinase kinase 5)
- GCLM (glutamate-cysteine ligase modifier subunit)
- CCT4 (chaperonin containing TCP1 subunit 4)
- CHN1 (chimerin 1)
- PSMD14 (proteasome 26S subunit, non-ATPase 14)
- NSUN6 (NOP2/Sun RNA methyltransferase 6)
- MTHFD1L (methylenetetrahydrofolate dehydrogenase (NADP+ dependent) 1 like)
- TUBB (tubulin beta class I)
- RAN (RAN, member RAS oncogene family)
- CENPE (centromere protein E)
- TRMT112 (tRNA methyltransferase activator subunit 11-2)
- KHDC4 (KH domain containing 4, pre-mRNA splicing factor)
- SLC4A7 (solute carrier family 4 member 7)
- THBS1 (thrombospondin 1)
- HSPB1 (heat shock protein family B (small) member 1)

Gene set: Tolcapone_NCI-H2030
Tolcapone perturbation in NCI-H2030 cell line (Tahoe Therapeutics)
